AC-31-AY35_1uM
Homo sapiens, Harmonizome dataset NIBR DRUG-seq U2OS MoA Box Gene Expression Profiles

Dose=1uM, 1,2-Ethanedione, 1,2-bis(4-chlorophenyl)-, Carboxylesterase Inhibitors targeting CES1, CES2, CES3, CES1P1, CES5A (Novartis, 18946)

Link: https://pubchem.ncbi.nlm.nih.gov/compound/18946
Set type: drug perturbation
Association: gene-drug perturbation associations by differential expression of gene following drug perturbation
Measurement: gene expression by RNA-seq

Increased expression (17):
- MYL12B (myosin light chain 12B)
- RPL35A (ribosomal protein L35a)
- MT1E (metallothionein 1E)
- MLF2 (myeloid leukemia factor 2)
- NDUFA9 (NADH:ubiquinone oxidoreductase subunit A9)
- FTL (ferritin light chain)
- MICALL1 (MICAL like 1)
- UQCR10 (ubiquinol-cytochrome c reductase, complex III subunit X)
- DTYMK (deoxythymidylate kinase)
- RPS15 (ribosomal protein S15)
- FAU (FAU ubiquitin like and ribosomal protein S30 fusion)
- RPLP2 (ribosomal protein lateral stalk subunit P2)
- LINC02762 (long independently transcribed non-coding RNA 2762)
- ROMO1 (reactive oxygen species modulator 1)
- NDUFC2 (NADH:ubiquinone oxidoreductase subunit C2)
- RPLP1 (ribosomal protein lateral stalk subunit P1)
- COX6B1 (cytochrome c oxidase subunit 6B1)

Decreased expression (12):
- RPL11 (ribosomal protein L11)
- ZNF740 (zinc finger protein 740)
- MYL6 (myosin light chain 6)
- PPDPF (pancreatic progenitor cell differentiation and proliferation factor)
- MAGED1 (MAGE family member D1)
- CDC20 (cell division cycle 20)
- SF3B6 (splicing factor 3b subunit 6)
- PKM (pyruvate kinase M1/2)
- PPM1G (protein phosphatase, Mg2+/Mn2+ dependent 1G)
- NFKBIA (NFKB inhibitor alpha)
- RBFA (ribosome binding factor A)
- RPL3 (ribosomal protein L3)
